Set: Cabozantinib (S-malate)_Panc 03.27
Species: Homo sapiens
Database: Harmonizome dataset Tahoe Therapeutics Tahoe 100M Perturbation Atlas
Description: Cabozantinib (S-malate) perturbation in Panc 03.27 cell line (Tahoe Therapeutics)
Set type: drug perturbation
Association: gene-drug perturbation associations by differential expression of gene following drug perturbation
Measurement: gene expression by RNA-seq

Increased expression (100):
- HLA-B (major histocompatibility complex, class I, B)
- EIF1 (eukaryotic translation initiation factor 1)
- KRT18 (keratin 18)
- ACTG1 (actin gamma 1)
- MUC4 (mucin 4, cell surface associated)
- SMAD3 (SMAD family member 3)
- RPS6 (ribosomal protein S6)
- HLA-A (major histocompatibility complex, class I, A)
- TPT1 (tumor protein, translationally-controlled 1)
- EPS8 (EGFR pathway substrate 8, signaling adaptor)
- RPL35A (ribosomal protein L35a)
- PRRC2C (proline rich coiled-coil 2C)
- NACA (nascent polypeptide associated complex subunit alpha)
- LOC112694756 (uncharaterized LOC112694756)
- MAML2 (mastermind like transcriptional coactivator 2)
- EFNA5 (ephrin A5)
- LPP (LIM domain containing preferred translocation partner in lipoma)
- SRRM2 (serine/arginine repetitive matrix 2)
- RUNX1 (RUNX family transcription factor 1)
- TMSB4X (thymosin beta 4 X-linked)
- VEGFA (vascular endothelial growth factor A)
- RAD51B (RAD51 paralog B)
- NUMA1 (nuclear mitotic apparatus protein 1)
- HLA-C (major histocompatibility complex, class I, C)
- LMO7 (LIM domain 7)
- ARHGEF28 (Rho guanine nucleotide exchange factor 28)
- CLIP4 (CAP-Gly domain containing linker protein family member 4)
- HNRNPU (heterogeneous nuclear ribonucleoprotein U)
- TGM2 (transglutaminase 2)
- FAM107B (family with sequence similarity 107 member B)
- RPL13A (ribosomal protein L13a)
- RPL28 (ribosomal protein L28)
- FN1 (fibronectin 1)
- IGFBP3 (insulin like growth factor binding protein 3)
- RPL19 (ribosomal protein L19)
- MPRIP (myosin phosphatase Rho interacting protein)
- SAMD4A (sterile alpha motif domain containing 4A)
- MUC16 (mucin 16, cell surface associated)
- SEPTIN9 (septin 9)
- LY6E (lymphocyte antigen 6 family member E)
- YBX3 (Y-box binding protein 3)
- KRT8 (keratin 8)
- EEF1A1 (eukaryotic translation elongation factor 1 alpha 1)
- KRT7 (keratin 7)
- WSB1 (WD repeat and SOCS box containing 1)
- SVIL (supervillin)
- LUC7L3 (LUC7 like 3 pre-mRNA splicing factor)
- SAMD12 (sterile alpha motif domain containing 12)
- N4BP2L2 (NEDD4 binding protein 2 like 2)
- SCNN1A (sodium channel epithelial 1 subunit alpha)
- AGAP1 (ArfGAP with GTPase domain, ankyrin repeat and PH domain 1)
- RPL11 (ribosomal protein L11)
- PDLIM5 (PDZ and LIM domain 5)
- MBNL2 (muscleblind like splicing regulator 2)
- GNPDA1 (glucosamine-6-phosphate deaminase 1)
- BAZ2A (bromodomain adjacent to zinc finger domain 2A)
- LIMCH1 (LIM and calponin homology domains 1)
- C6orf62 (chromosome 6 open reading frame 62)
- RPS20 (ribosomal protein S20)
- OGA (O-GlcNAcase)
- BRD2 (bromodomain containing 2)
- SMOC1 (SPARC related modular calcium binding 1)
- H1-0 (H1.0 linker histone)
- SLC2A1 (solute carrier family 2 member 1)
- RPL34 (ribosomal protein L34)
- HNRNPA1 (heterogeneous nuclear ribonucleoprotein A1)
- EGFR (epidermal growth factor receptor)
- PLEC (plectin)
- STAT2 (signal transducer and activator of transcription 2)
- C3 (complement C3)
- GAREM1 (GRB2 associated regulator of MAPK1 subtype 1)
- HSPA8 (heat shock protein family A (Hsp70) member 8)
- EIF4H (eukaryotic translation initiation factor 4H)
- RICTOR (RPTOR independent companion of MTOR complex 2)
- ETV6 (ETS variant transcription factor 6)
- ARHGEF12 (Rho guanine nucleotide exchange factor 12)
- ANKRD11 (ankyrin repeat domain 11)
- RNF213 (ring finger protein 213)
- SPTBN1 (spectrin beta, non-erythrocytic 1)
- TTC17 (tetratricopeptide repeat domain 17)
- ITGA3 (integrin subunit alpha 3)
- RBM33 (RNA binding motif protein 33)
- SYNE2 (spectrin repeat containing nuclear envelope protein 2)
- EIF4B (eukaryotic translation initiation factor 4B)
- MAP3K13 (mitogen-activated protein kinase kinase kinase 13)
- SKAP2 (src kinase associated phosphoprotein 2)
- CNKSR3 (CNKSR family member 3)
- RPL36 (ribosomal protein L36)
- ZC3H13 (zinc finger CCCH-type containing 13)
- AFF1 (ALF transcription elongation factor 1)
- GOLGB1 (golgin B1)
- PTMA (prothymosin alpha)
- GMDS (GDP-mannose 4,6-dehydratase)
- LASP1 (LIM and SH3 protein 1)
- RPS29 (ribosomal protein S29)
- AKAP9 (A-kinase anchoring protein 9)
- ATP11A (ATPase phospholipid transporting 11A)
- DAPK1 (death associated protein kinase 1)
- RPS19 (ribosomal protein S19)
- GULP1 (GULP PTB domain containing engulfment adaptor 1)

Decreased expression (100):
- GAPDH (glyceraldehyde-3-phosphate dehydrogenase)
- HSP90AB1 (heat shock protein 90 alpha family class B member 1)
- POTEF (POTE ankyrin domain family member F)
- NDRG1 (N-myc downstream regulated 1)
- LAMA4 (laminin subunit alpha 4)
- FOSL1 (FOS like 1, AP-1 transcription factor subunit)
- UBC (ubiquitin C)
- DCBLD2 (discoidin, CUB and LCCL domain containing 2)
- LDHA (lactate dehydrogenase A)
- HSPA5 (heat shock protein family A (Hsp70) member 5)
- EZR (ezrin)
- TOP2A (DNA topoisomerase II alpha)
- ERO1A (endoplasmic reticulum oxidoreductase 1 alpha)
- CD44 (CD44 molecule (IN blood group))
- EHF (ETS homologous factor)
- CANX (calnexin)
- TPM4 (tropomyosin 4)
- PABPC1 (poly(A) binding protein cytoplasmic 1)
- CALM2 (calmodulin 2)
- F3 (coagulation factor III, tissue factor)
- GPRC5A (G protein-coupled receptor class C group 5 member A)
- RTN4 (reticulon 4)
- ARL6IP1 (ARL6 interacting reticulophagy regulator 1)
- ITGA2 (integrin subunit alpha 2)
- ITGB1 (integrin subunit beta 1)
- ENO1 (enolase 1)
- PKM (pyruvate kinase M1/2)
- ZFP36L1 (ZFP36 like 1 zinc finger CCCH-type)
- FAM3C (FAM3 metabolism regulating signaling molecule C)
- AHNAK (AHNAK nucleoprotein)
- ETS1 (ETS proto-oncogene 1, transcription factor)
- PCLO (piccolo presynaptic cytomatrix protein)
- EGR1 (early growth response 1)
- ANXA2 (annexin A2)
- HMGA1 (high mobility group AT-hook 1)
- THBS1 (thrombospondin 1)
- PARP14 (poly(ADP-ribose) polymerase family member 14)
- TMEM123 (transmembrane protein 123)
- ITGA6 (integrin subunit alpha 6)
- VCL (vinculin)
- HSP90AA1 (heat shock protein 90 alpha family class A member 1)
- ZNF207 (zinc finger protein 207)
- RIOK3 (RIO kinase 3)
- EMP1 (epithelial membrane protein 1)
- SMC4 (structural maintenance of chromosomes 4)
- LAMC2 (laminin subunit gamma 2)
- TMSB10 (thymosin beta 10)
- RPS24 (ribosomal protein S24)
- VIM (vimentin)
- IL6ST (interleukin 6 cytokine family signal transducer)
- PHLDB2 (pleckstrin homology like domain family B member 2)
- NAMPT (nicotinamide phosphoribosyltransferase)
- CCNL1 (cyclin L1)
- RYBP (RING1 and YY1 binding protein)
- ANLN (anillin, actin binding protein)
- RPS27A (ribosomal protein S27a)
- VDAC1 (voltage dependent anion channel 1)
- CDCP1 (CUB domain containing protein 1)
- TRA2A (transformer 2 alpha homolog)
- TSC22D2 (TSC22 domain family member 2)
- JUN (Jun proto-oncogene, AP-1 transcription factor subunit)
- TBL1XR1 (TBL1X/Y related 1)
- IFI27 (interferon alpha inducible protein 27)
- VMP1 (vacuole membrane protein 1)
- SERPINB1 (serpin family B member 1)
- ACTN4 (actinin alpha 4)
- TUBA1B (tubulin alpha 1b)
- SDC4 (syndecan 4)
- UBA6 (ubiquitin like modifier activating enzyme 6)
- PTGES3 (prostaglandin E synthase 3)
- BIRC3 (baculoviral IAP repeat containing 3)
- SMURF2 (SMAD specific E3 ubiquitin protein ligase 2)
- CTNNA1 (catenin alpha 1)
- TJP1 (tight junction protein 1)
- UGCG (UDP-glucose ceramide glucosyltransferase)
- CTNNB1 (catenin beta 1)
- PLOD2 (procollagen-lysine,2-oxoglutarate 5-dioxygenase 2)
- DIAPH3 (diaphanous related formin 3)
- KPNA4 (karyopherin subunit alpha 4)
- ATP11B (ATPase phospholipid transporting 11B (putative))
- TXNRD1 (thioredoxin reductase 1)
- SEMA3A (semaphorin 3A)
- CLIC4 (CLIC family member 4)
- NEDD4L (NEDD4 like E3 ubiquitin protein ligase)
- RBPJ (recombination signal binding protein for immunoglobulin kappa J region)
- AZIN1 (antizyme inhibitor 1)
- ASPH (aspartate beta-hydroxylase)
- PICALM (phosphatidylinositol binding clathrin assembly protein)
- BLZF1 (basic leucine zipper nuclear factor 1)
- PHLDA1 (pleckstrin homology like domain family A member 1)
- SEPTIN7 (septin 7)
- HIF1A (hypoxia inducible factor 1 subunit alpha)
- SEC31A (SEC31 homolog A, COPII component)
- CENPF (centromere protein F)
- PCBP2 (poly(rC) binding protein 2)
- KLF6 (KLF transcription factor 6)
- KDM3A (lysine demethylase 3A)
- PNRC1 (proline rich nuclear receptor coactivator 1)
- RACK1 (receptor for activated C kinase 1)
- CALM1 (calmodulin 1)
